# GSE169356_2_v_4_ivermectin_human

Organism: Homo sapiens
Source: Harmonizome dataset RummaGEO Drug Perturbation Signatures
Set type: drug perturbation
Association: gene-drug perturbation associations by differential expression of gene following drug perturbation
Measurement: gene expression by RNA-seq

c4 2 dmso sample type human prostate cancer cell line cells vs 22rv1 ivm12 sample type human prostate cancer cell line 12 um ivermectin 48 hours cells (RummaGEO, )

Increased expression (340):
AAK1, ABRACL, ACHE, ACO2, ADAM17, ADAMTS5, ADCYAP1, ADNP2, AFF4, AKIRIN2, ALDH1L2, ANKHD1, ANKRD10, ANO6, AP1G1, ARC, ARCN1, ARF4, ARL4A, ARL5B, ARPC2, ASXL2, ATF3, ATG12, ATG13,
ATP6V1B2, ATP8B2, ATXN1, ATXN1L, BCL2L12, BLOC1S3, BLTP3B, BTG1, CALCA, CALU, CAP1, CASP3, CCDC9, CCNC, CDC50B, CDK13, CDYL, CEBPG, CEMIP2, CFAP36, CFAP73, CFC1, CHRNB1, CNTN4, COPA,
COPB2, CREB3L2, CRKL, CTNNAL1, CTR9, CWF19L1, CYTH1, DAGLB, DAND5, DAZAP2, DCP1A, DDB1, DDOST, DDX47, DDX59, DEDD2, DERL1, DHX38, DHX57, DIAPH1, DNAJB9, DNAJC25, DNAJC3, DNAJC6, DNAL1,
DOT1L, DYRK1A, DYRK3, EDEM1, EDEM3, EFL1, EGFL7, EGR1, EGR2, EIF2AK3, EIF5, ELF3, ELL2, ELOF1, EML2, ENTPD7, EPOR, ERLEC1, ERO1A, ERP44, ETF1, EXOC2, EXOC8, FAM114A1, FAM114A2,
FBXO16, FEM1B, FEM1C, FICD, FKBP14, FLII, FLRT2, FNDC3A, FNDC3B, FOS, FOXJ3, FOXP2, FTL, FYN, G3BP2, GAB2, GADD45B, GAPVD1, GARS1, GAS2L3, GCLC, GCLM, GLG1, GLS2, GMPPB,
GNAI3, GNAQ, GNG12, GOLGA2, GOLGA8B, GOLT1B, GPAT3, GPR107, GSR, GTF3C4, GTPBP2, GULP1, GXYLT1, HAPSTR1, HBP1, HLA-E, HMGCS1, HOOK2, HOXB9, HSD17B11, HSPA13, HSPA6, HSPA9, HTRA2, IBTK,
ILRUN, IRS2, IVNS1ABP, JMJD1C, JMJD6, JOSD1, KDM3A, KDM5A, KDM7A, KLF4, KLF7, LARP1B, LONRF2, LRRC59, LURAP1L, LYSMD3, MACO1, MAFF, MAFG, MAN1A1, MAN2A1, MAP1B, MAP1LC3B, MBD1, MBD4,
MCL1, MEF2D, METAP2, MKRN1, MTMR6, MUL1, MYT1, NAA35, NDEL1, NDRG4, NFKBIB, NIBAN1, NMNAT2, NPC1, NPM2, NSD3, NUDCD1, NUP153, NUP58, NUS1, NXF2, NXF2B, OSBP, OSTC, OTUD7B,
PAN3, PARD3, PCDHA13, PCDHB6, PDE4DIP, PDPR, PGM3, PHF3, PHLDB3, PHYHIPL, PIP5K1A, PLEKHB2, PLEKHO1, PLOD3, PLXNA2, PNPLA8, POLR1D, POM121, PPP1R15B, PPP3R1, PPP4R3B, PRDM4, PRRC1, PSME4, PTPRH,
PTPRK, PURB, QRICH1, RAB14, RAB1A, RAB22A, RALGPS2, RAPGEF2, RARS2, RBBP5, RBM33, RBM7, RECQL, RENBP, REPS1, RFC2, RNF19B, RNMT, RO60, RRAGC, RRP12, SAMD4B, SAR1A, SARAF, SATB2,
SEC24A, SEC24D, SEC61G, SEL1L, SELENOS, SERINC1, SETX, SF3B2, SIPA1L2, SLC17A5, SLC19A1, SLC25A25, SLC2A1, SLC30A1, SLC37A3, SLC38A2, SLC6A6, SMU1, SMURF1, SNX2, SNX9, SON, SOS2, SPAG9, SPCS3,
SPRED1, SPRED2, SPTY2D1, SPX, SRP54, SRPRA, SRPRB, SSR2, SSR3, STT3A, STX3, STX5, SURF4, SYT4, TASOR, TAX1BP1, TBC1D15, TBPL1, TEP1, TES, TM9SF2, TMED5, TMED7-TICAM2, TMEM106B, TMEM167A,
TMEM200A, TMEM214, TMEM39A, TMEM41B, TNFAIP1, TNKS, TNNT1, TOP2B, TOR1AIP2, TPM4, TRAM1, TRIB1, TRIM5, TRIP12, TSLP, TUBB3, TULP3, TXNDC5, TXNRD1, UBAP1, UBR2, UBXN7, UFM1, USF1, USP21,
WAPL, WIPI1, WIPI2, XRCC5, YIPF5, YME1L1, YPEL5, YTHDF1, ZBTB41, ZBTB43, ZIM3, ZNF550, ZNF761, ZNF800, ZSWIM6

Decreased expression (1482):
AADAT, AAMDC, AARSD1, ABAT, ABCA2, ABCC1, ABCC4, ABCC8, ABCD1, ABCG1, ABHD14A, ABHD14B, ABHD2, ABI3, ACAA1, ACAA2, ACACA, ACADM, ACADSB, ACAP3, ACBD4, ACLY, ACOT11, ACOT2, ACOT7,
ACSF2, ACSL1, ACSL3, ACSS2, ACTG1, ACY1, ADAM7, ADAM8, ADARB2, ADCY9, ADD3, ADGRA3, ADGRG1, ADGRG6, ADISSP, ADRB2, AFG3L2, AFMID, AGA, AHCY, AIFM2, AIG1, AJUBA, AK3, AKAP1,
AKAP7, ALDH1B1, ALDH2, ALDH3B2, ALDH6A1, ALG13, ALKBH2, ALOX15, ANAPC5, ANGPTL6, ANK3, ANKH, ANKRD13B, ANKRD29, ANKS6, ANP32A, ANTKMT, ANTXR1, ANTXRL, ANXA6, AP1S3, AP3M2, APBA2, APBB1, APBB3,
APEH, APH1B, APMAP, APOD, APOL2, APP, ARAP1, AREG, ARFRP1, ARG2, ARHGAP26, ARHGAP28, ARHGAP33, ARHGAP6, ARHGAP8, ARHGEF17, ARHGEF19, ARHGEF26, ARL16, ARL6IP5, ARMC12, ARMC6, ARNT2, ARPIN-AP3S2, ARRB1,
ARSG, ARTN, ARV1, ASAH1, ASAP3, ASPH, ASS1, ATF5, ATIC, ATOSA, ATOX1, ATP11A, ATP1B1, ATP1B3, ATP2B4, ATP2C2, ATP5F1A, ATP5F1B, ATP5F1D, ATP5MC2, ATP5MG, ATP5MK, ATP6V0E1, ATP6V0E2, ATP6V1E2,
ATP8A1, ATPAF1, ATRAID, ATXN10, AZGP1, B3GALT6, B3GAT3, B4GALNT4, B4GAT1, BAHCC1, BAIAP3, BAMBI, BARD1, BBLN, BCAM, BDH1, BEX3, BHLHE40, BIN1, BIRC5, BMAL2, BMPR2, BNIP3, BOP1, BPHL,
BRI3BP, BSCL2, BTG2, BTN3A3, BTNL9, BUB1B, C11orf71, C15orf61, C17orf75, C1D, C1GALT1C1, C1orf115, C1orf116, C1orf21, C1orf53, C1QTNF6, C20orf96, C21orf58, C22orf39, C2CD5, C2orf15, C2orf72, C3orf18, C9orf152, C9orf43,
CAB39L, CACNA1D, CACNA1H, CALD1, CALM1, CALM3, CAMK1D, CAMKK1, CAMKK2, CARNS1, CARS2, CASP4, CBFA2T2, CC2D2A, CCAR1, CCDC110, CCDC169-SOHLH2, CCDC28B, CCDC57, CCDC69, CCDC85B, CCDC85C, CCDC88C, CCDC9B, CCNB1,
CCNG1, CCNG2, CCR5AS, CD320, CD59, CD9, CD99, CD99L2, CDC20, CDC7, CDCA7L, CDCP1, CDIP1, CDK1, CDK18, CDK2AP1, CDK5, CDKN3, CDYL2, CELF6, CELSR1, CENPF, CENPM, CENPS-CORT, CEP131,
CERS4, CFAP68, CFAP69, CGN, CGREF1, CHCHD10, CHD3, CHDH, CHPT1, CHST10, CHTF18, CHURC1, CIPC, CISD3, CKB, CKMT1A, CKMT1B, CLASP1, CLCN2, CLDN4, CLDN8, CLMN, CLSTN1, CMBL, CMC1,
CMIP, CMTR2, CNDP2, CNKSR3, CNPY2, COA4, COBL, COG4, COL16A1, COL27A1, COL4A5, COL6A1, COMMD1, COPG2, COPRS, COQ10A, COQ5, COQ7, COQ8A, COQ9, CORO1C, CORO2A, COX5A, COX6C, COX7B2,
CPNE3, CPNE7, CPT1A, CRACR2B, CREBL2, CREG1, CROCC, CSAD, CSAG3, CSP2, CTBP1, CTBP2, CTBS, CTDSPL, CTNNBIP1, CTSH, CTSV, CTSZ, CTXN1, CUEDC1, CXCL16, CXXC5, CYB5A, CYB5B, CYB5D2,
CYB5R5, CYFIP2, CYP2J2, CYP2U1, CYP4V2, CZIB, D2HGDH, DARS1, DBI, DBN1, DBT, DCAF4, DCAF6, DCXR, DDAH1, DDC, DDX42, DDX43, DEAF1, DECR2, DEF6, DEFB132, DEGS1, DENND10, DENND11,
DENND2B, DGAT2, DGCR2, DGKH, DGLUCY, DHCR24, DHFR, DHODH, DHRS3, DHRS7, DLG5, DLGAP3, DLL3, DMAC1, DMAC2L, DMTN, DNAJC18, DNAJC19, DNAJC4, DOCK1, DPH5, DPP3, DSC3, DTD2, DUT,
E2F1, E2F3, EBPL, ECH1, ECHDC2, ECHDC3, ECHS1, ECI2, EDA, EEF1A2, EEPD1, EFCAB12, EFCC1, EFNA5, EHF, EIF2AK4, EIF2S3, EIF4EBP3, EIF4G3, ELAC2, ELP6, EMB, EME2, EML3, EML4,
ENDOG, ENGASE, ENO3, ENPP1, ENPP3, ENTPD6, EPB41L1, EPB41L4B, EPB41L5, EPCAM, EPHA1, EPHA6, EPHB2, EPHB4, EPHX2, EPS15, ERBB3, ERG28, ERGIC1, ERI2, ERLIN2, ERMAP, ESRP2, EVL, EXTL2,
F12, F7, F8, FA2H, FADS2, FAH, FAHD2B, FAIM, FAM107B, FAM111A, FAM120C, FAM13A, FAM161B, FAM162A, FAM171A1, FAM174B, FAM216A, FAM219B, FAM237B, FAM43A, FAN1, FBF1, FBLN2, FBRSL1, FBXL17,
FBXO44, FECH, FGFBP3, FGFRL1, FKBP1A, FKBP3, FKBP5, FKBP9, FLNA, FLNB, FLVCR2, FLYWCH2, FOLH1, FOXA1, FOXN3, FOXO3, FOXRED2, FSD1, FUOM, FXN, FYRD1, G3BP1, GAA, GAGE12G, GAGE13,
GALK1, GALNT1, GALNT2, GALP, GAMT, GAS6, GASK1A, GATA2, GATD1, GATD3, GBP4, GCNT1, GCSH, GGA1, GGCT, GHR, GJB1, GLOD5, GLUL, GLYAT, GLYATL1, GM2A, GNAZ, GNB4, GNPDA1,
GOLGA6L4, GOLGA8A, GOLM1, GOT2, GPC2, GPD2, GPR158, GPR160, GPR161, GPR176, GPR63, GPT2, GPX1, GRB10, GREB1, GRHL2, GRHPR, GRID1, GRIK5, GRTP1, GSTA1, GSTA4, GSTM3, GSTO1, GSTT2B,
GTF2E1, GTF2H2, GTF2IRD1, GTF3C6, GTPBP10, GUCY1A1, GVQW3, H1-2, H2AC25, H2AC6, H2AJ, H2BC17, H2BC21, H2BC4, H2BC5, H3C7, H4C15, HACD3, HADH, HAGHL, HDAC10, HDAC11, HDAC7, HDHD5, HEATR3,
HEBP1, HEBP2, HECTD2, HERC3, HES6, HEXA, HEXD, HEXIM2, HGD, HIBADH, HIBCH, HLA-A, HLA-DMA, HLA-DOB, HLTF, HMGB1, HNRNPA3, HNRNPD, HOMER2, HOMER3, HOXB13, HPN, HPR, HPS4, HRAS,
HS3ST1, HS6ST1, HSBP1L1, HSD11B1L, HSD11B2, HSD17B4, HSDL2, HSF4, HSPA12A, HSPB1, HSPD1, ICMT, IDH1, IDH2, IDNK, IDUA, IFI6, IFITM3, IFT140, IFT172, IFT25, IGF1R, IGF2R, IGFBP2, IGFLR1,
IGIP, IL13RA1, IL17RB, IL1RN, IMMP2L, IMPA2, IMPACT, IMPDH2, INAFM2, ING5, INO80C, INPP4B, INPP5A, INPPL1, IQANK1, IQCN, IQGAP2, IQSEC1, IRF2BPL, ITFG2, ITGB1BP1, ITIH4, ITM2B, ITPK1, IVD,
JAG2, JAK2, JAKMIP1, JCAD, JDP2, JPT1, JPT2, KANTR, KAT14, KAT2A, KCNAB2, KCNJ11, KCNJ3, KCNMA1, KCNN2, KCNU1, KDM6A, KIF1B, KIF20A, KIF22, KIF3A, KLF13, KLHDC9, KLHL17, KLHL23,
KLK2, KLK4, KNDC1, KPNB1, KREMEN1, LAMA4, LAMA5, LAMP2, LAMTOR2, LANCL1, LAPTM4B, LARS1, LDAH, LDHA, LGALS3BP, LGMN, LGR4, LGR6, LIMCH1, LIMK1, LIN7A, LIPT2, LITAF, LLGL1, LMF1,
LOC102724560, LONP2, LPAR3, LPCAT3, LPP, LRPPRC, LRRC45, LRRC58, LRRC75B, LRRC8D, LRRN1, LTBP3, LTF, LY6E, LYPLAL1, LYRM7, LYRM9, MACIR, MACROH2A2, MAFB, MAGEA10, MAGEC2, MAGED2, MAGEF1, MAMDC4,
MAP3K12, MAP3K8, MAPK12, MAPK3, MAPK9, MAPKAPK3, MARCHF2, MARCKSL1, MARVELD2, MATCAP1, MAZ, MB, MBLAC2, MBOAT2, MCCC2, MCF2L, MCRIP2, MDH1B, MEAF6, MESP2, METRN, METTL25, METTL26, METTL5, METTL8,
MFAP3L, MGAT4B, MGST2, MICU3, MID1IP1, MIMS2, MIPEP, MIPOL1, MKNK1, MLLT6, MLST8, MLXIPL, MMAB, MMP12, MMP16, MMP24OS, MOCS2, MOGAT2, MORN4, MOSPD3, MPHOSPH6, MPHOSPH9, MPND, MPP2, MPP3,
MRPL12, MRPL15, MRPL23, MRPL24, MRPL38, MRPL40, MRPL42, MRPS25, MRPS26, MRPS35, MRTFB, MSI2, MSRB1, MSRB2, MSX1, MTA1, MTA3, MTARC1, MTARC2, MTCH2, MTCL1, MTG2, MTHFD1, MTLN, MTOR,
MTR, MTUS1, MVK, MXRA8, MYBL2, MYC, MYL5, MYO15B, MYO19, MYO6, MZT2A, MZT2B, NAA38, NAA80, NAAA, NAALADL2, NACA, NADK2, NAIP, NALF2, NAPRT, NAT14, NAV1, NBEAL2, NBPF14,
NCAM2, NCAPD3, NCOA1, NCOA3, NCOR2, NDN, NDRG2, NDRG3, NDUFA7, NDUFAF8, NDUFB10, NDUFB4, NDUFB9, NDUFC2, NDUFS5, NDUFV1, NECAB3, NEDD4L, NEFL, NEIL1, NEIL2, NEK9, NELFCD, NEO1, NETO1,
NEURL1B, NFATC4, NFIA, NFIX, NHERF2, NHLRC3, NHP2, NIFK, NINJ1, NIPSNAP1, NIPSNAP3A, NKX3-1, NLGN1, NLN, NLRP2, NLRX1, NME1, NME3, NMRAL1, NMT2, NOTCH2, NOTCH3, NPEPL1, NPR2, NPRL3,
NPTXR, NR2F2, NR2F6, NRBP2, NREP, NRN1, NRP1, NSA2, NSMCE1, NSMF, NT5DC1, NT5DC2, NT5M, NTAN1, NTHL1, NTPCR, NUAK2, NUDT12, NUDT14, NUDT16, NUDT19, NUDT8, NUP210, NUP93, OAF,
OBSCN, OCRL, OGDH, OGDHL, OLA1, OMA1, OR51E1, OSBP2, OSBPL1A, OSGEPL1, OXCT1, OXLD1, PACS2, PACSIN3, PAICS, PAM16, PAQR6, PARK7, PARP10, PARP11, PARP3, PATZ1, PAX1, PAXX, PBX1,
PCBD1, PCBD2, PCCB, PCDHB16, PCED1A, PCK2, PCMTD2, PCSK6, PCYOX1, PCYOX1L, PCYT2, PDCD2L, PDCD4, PDCD6, PDE10A, PDE4D, PDE7A, PDIA2, PDK3, PDLIM2, PDS5B, PDZRN3, PEBP1, PELI2, PER3,
PEX10, PEX11G, PFKM, PFN2, PGAP2, PGGHG, PHB2, PHF10, PHF12, PHF20, PHGDH, PHGR1, PHKB, PHOSPHO2, PHPT1, PHYH, PHYKPL, PIEZO1, PIGK, PIGP, PIGW, PIGX, PIGZ, PIK3IP1, PIK3R3,
PIP4K2B, PITPNM2, PITX1, PKM, PLA2G2F, PLAAT3, PLAAT4, PLBD2, PLCB4, PLCG1, PLEKHA7, PLEKHB1, PLEKHD1, PLEKHH1, PLEKHH3, PLG, PLGRKT, PLPP1, PLPPR2, PLXDC2, PLXNB1, PMAIP1, PMEL, PNKD, PNLIPRP3,
PNMA1, PNPLA4, PNPO, PODXL, PODXL2, POFUT1, POLR2I, PON2, POTEM, POU2AF2, PPA1, PPARGC1B, PPFIBP2, PPIA, PPP1R3B, PPP3CA, PRAC1, PRAC2, PRAME, PRDX3, PRDX5, PRG2, PRKAA1, PRKACB, PRKAR1B,
PRKD1, PRMT6, PRNP, PRPF40B, PRPF6, PRRG4, PRRT1B, PRSS27, PRSS58, PRSS8, PRUNE2, PRXL2B, PSAT1, PSD4, PSEN2, PSME1, PSME2, PSPC1, PSPH, PTGFR, PTGFRN, PTGR2, PTGR3, PTK2B, PTK7,
PTMS, PTN, PTPMT1, PTPN13, PTPN18, PTPN4, PTPRS, PTRHD1, PTTG1, PURA, PXDN, PYROXD2, QDPR, QRICH2, QSER1, RAB15, RAB26, RAB3B, RAB40B, RABEP2, RAI1, RALYL, RAMP1, RAN, RANBP1,
RAPGEFL1, RASSF3, RBBP8NL, RBM24, RBM3, RBM47, RBMS2, RBMX, RBPMS, RBX1, RCAN1, RCAN3, RCN1, RCN3, RCOR3, RDH10, RDH11, REPS2, RERE, RETREG1, RFLNB, RFX5, RGS19, RHOD, RHOV,
RHPN1, RIC3, RILPL2, RIMS1, RMDN1, RMI1, RNASET2, RNF130, RNF157, RNF187, RNF207, RNF208, RNF213, RNF41, ROBO3, ROGDI, RPGRIP1L, RPL10L, RPL22L1, RPL26L1, RPL29, RPL3L, RPP40, RPS2, RPS24,
RPS26, RPS6KA2, RPS6KA5, RPSA, RRM2B, RRS1, RTN1, RUVBL1, RXRA, RYR2, S100A14, S100A9, SACS, SARS2, SAXO6, SAYSD1, SC5D, SCART1, SCD, SCD5, SCMH1, SCNN1A, SCO2, SCOC, SCPEP1,
SDC4, SEC14L3, SECTM1, SELENBP1, SELENOP, SELENOW, SEMA3B, SEPTIN3, SEPTIN5, SEPTIN6, SEPTIN8, SERF1A, SERGEF, SERINC5, SERPINB5, SERPINB6, SESN1, SESN3, SETD6, SFT2D1, SFT2D3, SFXN4, SGPL1, SH3BP2, SH3D19,
SH3PXD2B, SH3RF3, SHANK2, SHF, SHMT1, SHROOM3, SIAH1, SIPA1L3, SIRT3, SIRT5, SKA2, SLC12A7, SLC16A14, SLC22A15, SLC22A17, SLC22A3, SLC23A1, SLC24A1, SLC24A3, SLC25A1, SLC25A10, SLC25A12, SLC25A15, SLC25A16, SLC25A21,
SLC25A23, SLC25A3, SLC25A30, SLC25A33, SLC25A37, SLC25A4, SLC25A45, SLC26A6, SLC29A2, SLC2A4RG, SLC30A4, SLC33A2, SLC35A3, SLC35E2B, SLC35G1, SLC37A1, SLC37A4, SLC39A10, SLC39A4, SLC43A1, SLC43A2, SLC44A3, SLC45A3, SLC46A1, SLC4A3,
SLC5A3, SLC6A11, SLC6A8, SLC7A2, SLC7A8, SLC8B1, SLC9A2, SLC9A7, SLCO4A1, SLPI, SMAD3, SMAD9, SMAP2, SMARCD2, SMARCD3, SMDT1, SMIM19, SMIM44, SMIM45, SMKR1, SMYD3, SNF8, SNN, SNRNP25, SNRPN,
SNTA1, SNX21, SNX33, SOAT1, SOCS2, SORD, SOX12, SPATA13, SPATA20, SPIN3, SPRYD4, SPTAN1, SPTBN2, SPTBN5, SRD5A1, SREBF1, SREBF2, SRMS, SRSF6, SRSF8, SS18L1, SSB, SSBP3, SSX2IP, ST20-MTHFS,
ST3GAL1, ST3GAL2, ST6GALNAC1, STAP2, STC2, STEAP1, STEAP2, STEAP3, STIM1, STK33, STK39, STRADB, STX2, STXBP5L, SUCLG2, SUGCT, SULT1A1, SUMF1, SUMO2, SYCP2, SYNE2, SYNE4, TACC2, TACC3, TAMALIN,
TANC1, TARBP1, TAX1BP3, TBC1D1, TBC1D16, TBC1D24, TBC1D4, TBC1D9B, TBCD, TBL1X, TBL1XR1, TBX1, TBX3, TC2N, TCEA2, TCEAL4, TCFL5, TCTN1, TEF, TESC, TEX2, TEX264, TFAM, TFAP2C, TFAP4,
TFPI, TGIF2, THEM4, THNSL1, THNSL2, THRA, THRB, TIMELESS, TIMM13, TIMM17B, TJP1, TK1, TK2, TKFC, TLCD1, TLE3, TLE5, TLE6, TM7SF2, TMC6, TMCO6, TMEFF2, TMEM123, TMEM129, TMEM132A,
TMEM134, TMEM138, TMEM141, TMEM144, TMEM14C, TMEM164, TMEM177, TMEM184A, TMEM185B, TMEM219, TMEM245, TMEM33, TMEM59L, TMEM69, TMEM80, TMEM97, TMEM98, TMPRSS2, TMPRSS4, TMT1A, TNNI1, TNS2, TOMM34, TOP1MT, TOP6BL,
TOX3, TOX4, TP53, TP53I11, TP53INP1, TPD52, TPM1, TPSG1, TPX2, TRAF3, TRAK1, TRAP1, TRERF1, TREX1, TRIM65, TRIM68, TRIM69, TRIP13, TRMU, TRNT1, TRPM4, TRPV1, TRUB1, TSC22D3, TSEN2,
TSFM, TSPAN1, TSPAN15, TSPAN33, TSPAN4, TSPAN6, TSPY4, TSPY9, TSTD1, TTC38, TTC6, TTC7B, TTC8, TTLL1, TUBA4A, TUBGCP5, TXNIP, TXNRD2, TXNRD3, TYSND1, UAP1, UBE2D4, UBE2N, UBP1, UBQLN2,
UGT2B11, UGT2B15, UGT2B17, ULBP1, ULK3, UNC13D, UNK, UPF3A, UQCC2, UQCC6, UQCR11, UQCRH, UQCRQ, UROS, USP13, USP18, USP4, USP46, USP54, USP9Y, UTRN, UXS1, VANGL2, VASH1, VCF2,
VCX, VCY1B, VDAC1, VIPR1, VMA22, VMO1, VOPP1, VPS35L, VSIG10, VSIG2, VWA1, VWA8, WASHC3, WDR18, WDR41, WDR89, WNK2, WNT7B, WWC1, XTBD1, XXYLT1, YBX1, YTHDC2, YWHAE, ZACN,
ZBED11, ZBTB1, ZBTB16, ZBTB18, ZBTB25, ZBTB38, ZBTB42, ZC2HC1A, ZC3H7B, ZDHHC11, ZFP90, ZFYVE21, ZG16B, ZGLP1, ZHX3, ZIC2, ZIM2, ZKSCAN2, ZMIZ1, ZMYM4, ZMYND8, ZNF133, ZNF195, ZNF217, ZNF219,
ZNF236, ZNF248, ZNF25, ZNF32, ZNF326, ZNF33B, ZNF354C, ZNF358, ZNF362, ZNF385A, ZNF462, ZNF467, ZNF470, ZNF485, ZNF512, ZNF514, ZNF518A, ZNF532, ZNF552, ZNF589, ZNF605, ZNF629, ZNF648, ZNF652, ZNF667,
ZNF692, ZNF703, ZNF772, ZNF827, ZNF879, ZNF883, ZP3

Study: GSE169356
Link: https://rummageo.com/term-search?q=GSE169356
